# BC-91-YI62_1uM

Organism: Homo sapiens
Source: Harmonizome dataset NIBR DRUG-seq U2OS MoA Box Gene Expression Profiles
Set type: drug perturbation
Association: gene-drug perturbation associations by differential expression of gene following drug perturbation
Measurement: gene expression by RNA-seq

Dose=1uM, 1-(1-(2-(4-Chlorophenyl)-2-oxoethyl)piperidin-4-yl)-5-(2H-tetrazol-5-yl)-1H-benzo[d]imidazol-2(3H)-one, Serine Palmitoyltransferase (SPT) Inhibitors targeting SPTLC2, SPTLC1, SPTLC3 (Novartis, 25027145)

Increased expression (33):
- RPL38 (ribosomal protein L38)
- RPS29 (ribosomal protein S29)
- NDUFA9 (NADH:ubiquinone oxidoreductase subunit A9)
- RPS15 (ribosomal protein S15)
- COX6B1 (cytochrome c oxidase subunit 6B1)
- C19orf33 (chromosome 19 open reading frame 33)
- ROMO1 (reactive oxygen species modulator 1)
- RPS21 (ribosomal protein S21)
- RPLP2 (ribosomal protein lateral stalk subunit P2)
- RPL37 (ribosomal protein L37)
- C12orf57 (chromosome 12 open reading frame 57)
- POLR2L (RNA polymerase II, I and III subunit L)
- FAU (FAU ubiquitin like and ribosomal protein S30 fusion)
- UBB (ubiquitin B)
- COX5B (cytochrome c oxidase subunit 5B)
- PRDX5 (peroxiredoxin 5)
- RPLP1 (ribosomal protein lateral stalk subunit P1)
- ATP5F1E (ATP synthase F1 subunit epsilon)
- MT1E (metallothionein 1E)
- ANXA2 (annexin A2)
- PHPT1 (phosphohistidine phosphatase 1)
- RPS27 (ribosomal protein S27)
- RPL37A (ribosomal protein L37a)
- RPL27 (ribosomal protein L27)
- LGALS1 (galectin 1)
- NDUFA11 (NADH:ubiquinone oxidoreductase subunit A11)
- RPL35A (ribosomal protein L35a)
- RPL18 (ribosomal protein L18)
- RPS10 (ribosomal protein S10)
- HDGF (heparin binding growth factor)
- NDUFC2 (NADH:ubiquinone oxidoreductase subunit C2)
- TIMM17B (translocase of inner mitochondrial membrane 17B)
- UQCR11 (ubiquinol-cytochrome c reductase, complex III subunit XI)

Decreased expression (2):
- DDX19B (DEAD-box helicase 19B)
- RPL11 (ribosomal protein L11)

Link: https://pubchem.ncbi.nlm.nih.gov/compound/25027145
